# GSE252826 0 V 1 PREDNISONE MOUSE

Organism: Mus musculus
Source: Enrichr library RummaGEO DrugPerturbations 2025
Set type: genes differentially expressed after treatment with a drug or compound
Resource: https://rummageo.com/

Up-regulated or higher (10):
Uchl1, Gpr119, Cacna1h, Krt18, Psma1, Ephb3, Ndnf, Carmil3, 6430548M08Rik, Ccnd2

Study: GSE252826
